Organism: Homo sapiens
Source: Harmonizome dataset LINCS L1000 CMAP Signatures of Differentially Expressed Genes for Small Molecules
Set type: small molecule perturbation
Association: gene-small molecule associations by differential expression of gene following small molecule perturbation
Measurement: gene expression by L1000 assay

Increased expression (65):
KRT14, IGFBP4, SLC5A3, CAST, KLK10, HP, IQGAP1, S100A12, H2BC5, DAPK1, TESC, ANK3, TPBG, SERPINA1, NPY1R, POLE2, DLK1, CRYAB, GALC, ALOX5, ITPR3, CITED2, CHRDL1, SLPI, S100P,
KLF5, IL1R2, H2AC6, PDLIM4, RAP1GAP, TPD52L1, AGR2, SOX9, AKR1C2, NAV3, EIF4G1, EZR, KLHL21, CA12, ALDH2, TCN1, KLK11, CLU, STAT5B, PLEKHM1, MALL, HAL, CXCL1, TLR4, MUC5B,
FCGR3B, C2CD2, NTS, CEACAM6, TSPAN8, AKR1C3, 1060P11.3, PLXNB2, MAOB, ZBTB18, TFF3, MTUS1, ID4, TMEM164, BTG1

Decreased expression (60):
ANOS1 ASPN ATF3 ATP6V1G1 BEX4 CCN1 CD52 CDC50B CEMIP COL15A1 CPE CSRP1 CXCL10 DCN DKK3 DPYSL3 ESRP1 FGF9 FILIP1L FOSL1 GGH GNAS GREM1 GRIA2 HEG1
HLA-DQA1 IFRD2 INHBA INSM1 ITGB6 JUN LAMB1 MAP7 NID1 NR4A1 NR4A2 NR4A3 PCBP2 PEA15 PPP2R5E PTGIS RGCC RGS5 SERPINE1 SGK1 SOX11 SPARC SPINK2 SPOCK1 SULF1
TAGLN2 TCF4 TFPI2 TGFBI THBS1 THBS2 TIMP3 TMEM255A TYRP1 ZNF331

Gene list: BRD-A75817871_blebbistatin_NCIH2073_6.0_h_40.0_um
